Organism: Homo sapiens
Source: Harmonizome dataset CMAP Signatures of Differentially Expressed Genes for Small Molecules
Set type: small molecule perturbation
Association: gene-small molecule associations by differential expression of gene following small molecule perturbation
Measurement: gene expression by microarray

Increased expression (98):
- AKAP17A (A-kinase anchoring protein 17A)
- SNX15 (sorting nexin 15)
- CEP43 (centrosomal protein 43)
- FKSG49 (hepatocellular carcinoma-associated antigen HCA25b)
- SLC11A1 (solute carrier family 11 member 1)
- BICRA (BRD4 interacting chromatin remodeling complex associated protein)
- GTF2H3 (general transcription factor IIH subunit 3)
- IGFBP5 (insulin like growth factor binding protein 5)
- MRPL44 (mitochondrial ribosomal protein L44)
- CES3 (carboxylesterase 3)
- MLLT10 (MLLT10 histone lysine methyltransferase DOT1L cofactor)
- PRDX2 (peroxiredoxin 2)
- GTPBP3 (GTP binding protein 3, mitochondrial)
- ALDH1B1 (aldehyde dehydrogenase 1 family member B1)
- ZNF160 (zinc finger protein 160)
- OPHN1 (oligophrenin 1)
- PPFIBP1 (PPFIB scaffold protein 1)
- COPS7B (COP9 signalosome subunit 7B)
- CTH (cystathionine gamma-lyase)
- EIF2AK1 (eukaryotic translation initiation factor 2 alpha kinase 1)
- NNMT (nicotinamide N-methyltransferase)
- TCEA2 (transcription elongation factor A2)
- ZNF43 (zinc finger protein 43)
- FCMR (Fc mu receptor)
- CREB3L1 (cAMP responsive element binding protein 3 like 1)
- SEC23B (SEC23 homolog B, COPII component)
- PTPN18 (protein tyrosine phosphatase non-receptor type 18)
- CHRNB2 (cholinergic receptor nicotinic beta 2 subunit)
- MCM3AP (minichromosome maintenance complex component 3 associated protein)
- GPR4 (G protein-coupled receptor 4)
- ZNF528 (zinc finger protein 528)
- FNBP1 (formin binding protein 1)
- FBLN1 (fibulin 1)
- BATF3 (basic leucine zipper ATF-like transcription factor 3)
- SEC62 (SEC62 preprotein translocation factor)
- SLC30A5 (solute carrier family 30 member 5)
- CCDC85C (coiled-coil domain containing 85C)
- PCSK7 (proprotein convertase subtilisin/kexin type 7)
- FBXO31 (F-box protein 31)
- DBR1 (debranching RNA lariats 1)
- GNAQ (G protein subunit alpha q)
- ACLY (ATP citrate lyase)
- CDC5L (cell division cycle 5 like)
- FBXW12 (F-box and WD repeat domain containing 12)
- PNO1 (partner of NOB1 homolog)
- PSMB2 (proteasome 20S subunit beta 2)
- ZNF609 (zinc finger protein 609)
- RMND5A (required for meiotic nuclear division 5 homolog A)
- NOTCH1 (notch receptor 1)
- TMEM161A (transmembrane protein 161A)
- ARSJ (arylsulfatase family member J)
- SHISAL1 (shisa like 1)
- ZNF552 (zinc finger protein 552)
- PLEKHO2 (pleckstrin homology domain containing O2)
- ZNF747 (zinc finger protein 747)
- CXCL3 (C-X-C motif chemokine ligand 3)
- MEFV (MEFV innate immunity regulator, pyrin)
- DBNDD1 (dysbindin domain containing 1)
- ZNF816 (zinc finger protein 816)
- RPL35A (ribosomal protein L35a)
- SLC22A14 (solute carrier family 22 member 14)
- TSC22D1 (TSC22 domain family member 1)
- MRPL57 (mitochondrial ribosomal protein L57)
- WSCD1 (WSC domain sialate O sulfotransferase 1)
- SQLE (squalene epoxidase)
- AREG (amphiregulin)
- ZNF562 (zinc finger protein 562)
- BDNF (brain derived neurotrophic factor)
- EIF2AK2 (eukaryotic translation initiation factor 2 alpha kinase 2)
- DNAH3 (dynein axonemal heavy chain 3)
- GLRX3 (glutaredoxin 3)
- BCL3 (BCL3 transcription coactivator)
- CDC42EP1 (CDC42 effector protein 1)
- SBF1 (SET binding factor 1)
- PRKCD (protein kinase C delta)
- TOR4A (torsin family 4 member A)
- DUSP4 (dual specificity phosphatase 4)
- TNRC6B (trinucleotide repeat containing adaptor 6B)
- IL11 (interleukin 11)
- SH2D3A (SH2 domain containing 3A)
- VAC14 (VAC14 component of PIKFYVE complex)
- G3BP1 (G3BP stress granule assembly factor 1)
- MZT2B (mitotic spindle organizing protein 2B)
- UBQLN4 (ubiquilin 4)
- TPMT (thiopurine S-methyltransferase)
- HUS1 (HUS1 checkpoint clamp component)
- HEATR3 (HEAT repeat containing 3)
- PAK4 (p21 (RAC1) activated kinase 4)
- PTGS2 (prostaglandin-endoperoxide synthase 2)
- ALMS1 (ALMS1 centrosome and basal body associated protein)
- RIPPLY3 (ripply transcriptional repressor 3)
- VPS33A (VPS33A core subunit of CORVET and HOPS complexes)
- TCTN2 (tectonic family member 2)
- EPN2 (epsin 2)
- SPN (sialophorin)
- PPP1R26 (protein phosphatase 1 regulatory subunit 26)
- STAM2 (signal transducing adaptor molecule 2)
- HAUS2 (HAUS augmin like complex subunit 2)

Decreased expression (100):
- ABCB7 (ATP binding cassette subfamily B member 7)
- ACTG2 (actin gamma 2, smooth muscle)
- ALG5 (ALG5 dolichyl-phosphate beta-glucosyltransferase)
- ANKRD49 (ankyrin repeat domain 49)
- ANXA2P3 (annexin A2 pseudogene 3)
- AP1B1 (adaptor related protein complex 1 subunit beta 1)
- ARAF (A-Raf proto-oncogene, serine/threonine kinase)
- ARFGAP1 (ARF GTPase activating protein 1)
- ATG4A (autophagy related 4A cysteine peptidase)
- ATP6V1H (ATPase H+ transporting V1 subunit H)
- ATXN2 (ataxin 2)
- BMS1 (BMS1 ribosome biogenesis factor)
- CASP7 (caspase 7)
- CCN2 (cellular communication network factor 2)
- CHAF1B (chromatin assembly factor 1 subunit B)
- CLDN14 (claudin 14)
- CMAS (cytidine monophosphate N-acetylneuraminic acid synthetase)
- COL6A3 (collagen type VI alpha 3 chain)
- COQ6 (coenzyme Q6, monooxygenase)
- CROT (carnitine O-octanoyltransferase)
- CUEDC2 (CUE domain containing 2)
- DCAF6 (DDB1 and CUL4 associated factor 6)
- DNAJC13 (DnaJ heat shock protein family (Hsp40) member C13)
- DNAJC7 (DnaJ heat shock protein family (Hsp40) member C7)
- DOCK1 (dedicator of cytokinesis 1)
- DRD5 (dopamine receptor D5)
- EEF1AKMT3 (EEF1A lysine methyltransferase 3)
- EIF2B3 (eukaryotic translation initiation factor 2B subunit gamma)
- ELP3 (elongator acetyltransferase complex subunit 3)
- EMC2 (ER membrane protein complex subunit 2)
- EPHX1 (epoxide hydrolase 1)
- ERCC3 (ERCC excision repair 3, TFIIH core complex helicase subunit)
- ERI3 (ERI1 exoribonuclease family member 3)
- ERMP1 (endoplasmic reticulum metallopeptidase 1)
- GATC (glutamyl-tRNA amidotransferase subunit C)
- GINS4 (GINS complex subunit 4)
- GIT1 (GIT ArfGAP 1)
- GTF3C4 (general transcription factor IIIC subunit 4)
- HACD3 (3-hydroxyacyl-CoA dehydratase 3)
- IFT56 (intraflagellar transport 56)
- KATNIP (katanin interacting protein)
- KCTD3 (potassium channel tetramerization domain containing 3)
- KIF13B (kinesin family member 13B)
- KIF20B (kinesin family member 20B)
- KLHL26 (kelch like family member 26)
- KNTC1 (kinetochore associated 1)
- KPTN (kaptin, actin binding protein)
- LONRF3 (LON peptidase N-terminal domain and ring finger 3)
- MINDY3 (MINDY lysine 48 deubiquitinase 3)
- MOXD1 (monooxygenase DBH like 1)
- MX1 (MX dynamin like GTPase 1)
- MYO9A (myosin IXA)
- NCBP3 (nuclear cap binding subunit 3)
- NOCT (nocturnin)
- NOD1 (nucleotide binding oligomerization domain containing 1)
- NT5E (5'-nucleotidase ecto)
- P2RX4 (purinergic receptor P2X 4)
- PARG (poly(ADP-ribose) glycohydrolase)
- PCTP (phosphatidylcholine transfer protein)
- PGM3 (phosphoglucomutase 3)
- PHF21A (PHD finger protein 21A)
- PPP1R9A (protein phosphatase 1 regulatory subunit 9A)
- PRKAB2 (protein kinase AMP-activated non-catalytic subunit beta 2)
- PSME1 (proteasome activator subunit 1)
- PTPN4 (protein tyrosine phosphatase non-receptor type 4)
- PTPRE (protein tyrosine phosphatase receptor type E)
- RAB36 (RAB36, member RAS oncogene family)
- RAD9A (RAD9 checkpoint clamp component A)
- RBBP5 (RB binding protein 5, histone lysine methyltransferase complex subunit)
- RGL1 (ral guanine nucleotide dissociation stimulator like 1)
- RPE (ribulose-5-phosphate-3-epimerase)
- RPRD2 (regulation of nuclear pre-mRNA domain containing 2)
- RTL8A (retrotransposon Gag like 8A)
- SEC61B (SEC61 translocon subunit beta)
- SELP (selectin P)
- SLC30A1 (solute carrier family 30 member 1)
- SLC50A1 (solute carrier family 50 member 1)
- SNRPC (small nuclear ribonucleoprotein polypeptide C)
- SNX6 (sorting nexin 6)
- SOD3 (superoxide dismutase 3)
- SPA17 (sperm autoantigenic protein 17)
- SSNA1 (SS nuclear autoantigen 1)
- TDRD7 (tudor domain containing 7)
- TEFM (transcription elongation factor, mitochondrial)
- TESK2 (testis associated actin remodelling kinase 2)
- TINF2 (TERF1 interacting nuclear factor 2)
- TMEM74B (transmembrane protein 74B)
- TRAPPC12 (trafficking protein particle complex subunit 12)
- TRIM45 (tripartite motif containing 45)
- VEGFC (vascular endothelial growth factor C)
- VPS28 (VPS28 subunit of ESCRT-I)
- WDR37 (WD repeat domain 37)
- WFS1 (wolframin ER transmembrane glycoprotein)
- ZBED1 (zinc finger BED-type containing 1)
- ZFP36 (ZFP36 zinc finger CCCH-type)
- ZMYM3 (zinc finger MYM-type containing 3)
- ZNF136 (zinc finger protein 136)
- ZNF175 (zinc finger protein 175)
- ZNF358 (zinc finger protein 358)
- ZNF430 (zinc finger protein 430)

Gene set: metanephrine-1933
